Silenced gene: C1orf198
Species: Homo sapiens
Database: CM4AI KOLF21J CRISPRi Gene Perturbation Atlas, Harmonizome

Up-regulated genes (262):
ABCB11 ABTB1 ACADS ACE2 ADAM18 ADGRA1 ADORA3 AHCTF1 AHSG AKNAD1 AKR1B15 ALDH3A1 ALPG APOL1 ASPDH AVPR1B B3GALT5 BCL2L14 BCO1 BPIFA2 BPIFC BRDT BZW2 C10orf120 C10orf53
C10orf90 C15orf62 C16orf96 C18orf54 C1orf53 C1orf87 C1QTNF2 C1QTNF9B C5orf46 CABYR CACNA1S CAMK1G CARNS1 CASP9 CCDC110 CCDC83 CCL5 CCN5 CD8A CDH17 CEACAM21 CEP112 CFAP107 CFAP65 CHTF18
CLDN5 CLEC4D CNTN6 COL11A2 COX7A1 CPSF4L CRH CSAG3 CSDE1 CST7 CSTL1 CTCF CTSS CTXND1 CX3CR1 CYP17A1 CYP2E1 CYP2F1 CYP4B1 CYP4F12 DCX DERPC DGAT2L6 DNAI7 DNAJC5B
EFCAB12 EFCAB3 EMX2 ENO2 EPCIP EPHX4 ERAP2 ERGIC1 ERVFRD-1 ERVW-1 ESAM ESM1 EXT2 EXTL1 FABP1 FAM76B FBXO40 FBXO48 FCGR3B FCN3 FETUB FGL1 FIBIN FKBP6 FLT1
FNBP4 FNDC3B GALNT15 GAPDHS GCSAM GGTLC2 GOLGA6L7 GOLGA8R GPD1 GPR179 GPT2 GRP GTPBP3 H3-7 HIC1 HNF4A HPS4 HPX HSPB2 HTR6 INF2 INHBC INSRR IRF4 IRX5
ITIH2 ITPKC KANSL2 KLHDC8A KLLN KMO LAIR1 LCN15 LECT2 LGALS14 LGALS4 LOC102724877 LRIG1 LRRC8A LRRIQ4 LRRK2 LRTM3 LTB4R2 MAPK11 MAPKAPK2 MAS1 MB MCTP1 MEIKIN MLN
MMP25 MPP4 MRPS10 MS4A15 MVB12B MXD3 MYOCOS NDUFS4 NFILZ NKX6-3 NMUR2 NOBOX NOTUM NOX1 NPFF NTRK2 OGN OR51L1 OR52E1 OR52N4 OXT P2RY2 PABPC1L2A PAGE2B PCDHB1
PDCL PDIA2 PDPN PIK3R6 PIWIL3 PLCD4 PLPPR5 PNLIPRP2 PNRC1 POTEJ POU2AF1 PPIL1 PPP1R14D PRAP1 PRKCI PRR35 PSMA1 PTBP1 QPRT RDH13 RESF1 RHOJ RNF222 RYR1 SAMD3
SAMD7 SAXO6 SCGB3A1 SCRT2 SEC61A2 SELP SERPINB8 SEZ6L SFTA2 SH2D6 SLC22A11 SLC22A9 SLC30A4 SLC39A5 SLC6A4 SLCO2A1 SNCG SNED1 SNX24 SOX14 SPAM1 SPATA31E1 SRD5A2 ST18 ST8SIA6
STING1 STMND1 STOML3 SUN3 SVBP TBX22 TEKT5 TEX12 TEX48 TF TG TM4SF18 TMEM40 TNFRSF6B TRIM10 TRIM50 TRMT1L TSGA13 TTC29 TXLNB UGT2B7 UQCC1 VAX2 VCX VXN
WASF3 WDR19 WFDC13 YPEL1 YY2 ZNF280A ZNF30 ZNF395 ZNF474 ZNF502 ZNF664-RFLNA ZNF740
